Gene set: VDR KO MOUSE GSE2421 CREEDSID GENE 2719
Species: Mus musculus
Database: Enrichr library TF Perturbations Followed by Expression
Study: GSE2421
Set type: genes differentially expressed after knockdown, knockout, mutation or overexpression of the named gene
Resource: http://www.ncbi.nlm.nih.gov/geo/

Up-regulated or higher (293):
Itm2b, Limd2, Cybb, Themis2, Irf1, Ucp2, Zmynd8, Tmem106a, Hck, Sqstm1, Mcl1, Itgam, Tgfb1, Evi2b, Rpl8, S100a4, Slc37a2, C3ar1, Chmp4b, Actr3, Adgre1, Paip2, Snx3, Rnf149, Rap1b,
Rps26, Rpl36, Gnas, Ubc, Rps4x, Capza2, Rab1a, Tmem243, Ctss, Ybx1, Gsn, Cyrib, Tgfbi, Lgals3bp, Rpl10a, Tnfaip2, Ifit1, Il10rb, Pnp, Vim, Gnai2, Fgd2, Abhd12, Shisa5, Parp9,
Gng5, Rps24, Ehd4, Eif3f, Trmt112, Ms4a7, Hprt1, Cd5l, Gclm, Ptms, Selenop, Scand1, Rps14, Uqcrb, Stat1, Pitpna, Nadk, Nrp1, Clec4d, Gpx1, Rhoq, Dusp1, Cndp2, Adam9, Nckap1l,
Adam8, Tm6sf1, Marcks, Sirpa, Dek, Rplp0, Smpdl3a, Atp13a2, Ncf1, Clic4, Stap1, Sumo2, Pdgfc, C1qc, Srsf9, Mgst1, Plbd1, Pkm, P2ry6, Rgs10, Cd48, Ppia, Sft2d1, Fcer1g, Gtpbp2,
Fos, Rps12, Fgl2, Tmsb4x, Gdi2, Metrnl, Cdk2ap1, Ctsc, Mpeg1, Wwp1, Sun2, H2bc13, Ptprc, Unc93b1, Iscu, Cmpk1, Dennd5a, Nedd8, Cited2, Saraf, Srsf4, Capns1, Clic1, Ywhah, Malat1,
Ppp1cc, Ube2g1, Gnb2, Csf1r, Cd72, Actb, Rpl7a, Rgs2, Cd99, Pltp, Rnase4, Rpl35a, Cd14, Znrd2, Nrros, Pcbp1, Rpl15, Cd47, Alox5ap, Snx5, Aif1, Basp1, Ptp4a2, Txnip, Mrps30,
Chchd2, Lgals1, Rpl35, Lcp1, Rpl9, Mapk1, Rps2, Rac1, Mmp14, Sdcbp, Ccl5, Anapc5, Itgb5, Arpc5, Arl4c, Cebpa, H2az1, Lst1, Atp1b3, Rpl5, Igf1, Mafb, Apoe, Rps11, Cd302,
Svbp, Anxa5, Hexb, Zfand6, Cdc42, Map2k1, Rabac1, Lyn, Kcnn4, Rpl26, Abca1, Rplp1, Rsad2, Rps21, Psenen, Rpl11, Rpl39, Rplp2, Bag1, Ptges3, Arpc2, Rps25, Hsd17b11, Ndfip1, Cd36,
Efhd2, Tm9sf2, Pacsin2, Ctsl, C1qa, Gbp7, Fyb1, Psmb8, Rps15a, Mdfic, Rps10, Folr2, Fth1, Hacd2, Cst3, Zdhhc14, Lyl1, Clta, Rpl34, Cd84, Fermt3, Eif5a, Ppp2ca, Calm2, Ubr5,
Ptpn18, Ccnl1, Cmip, Cggbp1, Chmp5, Tifa, Glipr1, Rsrp1, Atrip, Fbxw11, Map4k3, Wnk1, Pcna, Tab2, Rab8b, Myd88, Rtn4, Prdx1, Spi1, Tpd52, Tuba1b, Oaz1, Anxa2, Pfn1, Rps20,
Cept1, Bach1, Cd44, Rhob, Dnajc8, Rpl13, Serinc3, Rps28, Snrpe, Tmem176b, Cd53, Otulinl, Pik3ap1, Rpl37a, S100a6, Rnf130, Evi2a, Ifi209, H2az2, Cop1, Eif6, Cxcl10, Serp1, Mbnl1, Rps27a,
Rtp4, Rheb, Tyrobp, H3f3b, Ndufa3, Cxcl16, Lpl, Timp2, Asah1, Rpl7, Mylip, Picalm, B2m, Fcgr2b, Rbms1, Ifih1, Ptpra, Ostf1

Down-regulated or lower (222):
Aamp, Acod1, Actg1, Alas1, Aldoa, Anpep, Anxa4, Arhgdia, Atp5f1b, Atp5f1c, Atp5f1e, Atp5mc1, Atp5mc3, Atp5pf, Atp6ap2, Atp6v0d1, Atp6v0e, Atp6v1c1, Atp6v1e1, Atp6v1f, Atp6v1g1, Bax, C1qbp, C3, Calr,
Ccrl2, Cd274, Cd300lf, Cd52, Cd74, Cd82, Cd9, Cebpb, Cerk, Cfl1, Chchd10, Chchd2l2, Clec7a, Colgalt1, Comt, Cops9, Cox4i1, Cox5a, Cox5b, Cox6a1, Cox6b1, Cox6c, Cox7a2l, Coxfa4, Crip1,
CSF2RBP1, Cstb, Ctnnb1, Ctsa, Ctsb, Ctsd, Ctsh, Ctsz, Cxcl9, Cyba, Dnmt3a, Eef2, Eif3d, Elovl1, Elp1, Emp3, Esyt1, Etfb, Evl, Fabp4, Fau, Fis1, Fkbp2, Flna, Fxyd5,
Gabarapl1, Gapdh, Gba1, Gbp2, Gdf15, Gdf3, Gm2a, Gng12, Got1, Gpnmb, Gpr137b, H3f3a, Hexa, Hgsnat, Higd2a, Hint1, Hipk2, Hnrnpf, Hopx, Hspa5, Hvcn1, Idh1, Ifitm3, Ifngr1, Igsf6,
Il18bp, Ilk, Irf8, Itgax, Itgb2, Jdp2, Lamp1, Lamtor3, Laptm5, Ldha, Lgals3, Lgmn, Lilrb4a, Litaf, Lrp1, Lrpap1, Ly86, Mcfd2, Mfge8, Micos10, Mif, Mindy1, Mpc1, Mroh1, Msrb1,
Psap, Myl6, Naga, Ndufa1, Ndufa13, Ndufa8, Ndufb3, Ndufc1, Ndufs3, Ndufs7, Neat1, Niban2, Nme2, Npc1, Npc2, P4hb, Pabpc1, Pdgfa, Pebp1, Pgd, Pla2g7, Pld3, Plk2, Plxnd1, Polr2k,
Polr2l, Ppib, Ppt1, Prdx5, Psmb3, Psmb5, Psmb6, Psmc3, Psmd2, Ptma, Rab7, Rac2, Rack1, Ramp1, Renbp, Rilpl2, Rnh1, Rpl10, Rpl12, Rpl14, Rpl23, Rpl23a, Rpl28, Rpl3, Rpl4,
Rpl41, Rpl6, Rpn1, Rps5, Rps7, Rps8, S100a11, Samhd1, Sbds, Scarb2, Scpep1, Sdhb, Sec61g, Selenof, Sgk1, Slamf8, Slc11a1, Slc25a5, Slc38a1, Lat2, Spcs2, Spcs3, Sri, Stt3b, Taldo1,
Tbxas1, Tecpr1, Tent5c, Tgm2, Timm8b, Tkt, Tmbim6, Tmem14c, Tmsb10, Tnip1, Tom1, Tpi1, Tpp1, Tpt1, Trem2, Uba52, Uqcr10, Uqcr11, Uqcrh, Vdac2, Vps26a, Vps28
